Acetohexamide_MIA PaCa-2
Homo sapiens, Harmonizome dataset Tahoe Therapeutics Tahoe 100M Perturbation Atlas

Acetohexamide perturbation in MIA PaCa-2 cell line (Tahoe Therapeutics)

Set type: drug perturbation
Association: gene-drug perturbation associations by differential expression of gene following drug perturbation
Measurement: gene expression by RNA-seq

Increased expression (100):
FTH1 TPT1 DST RPS12 HLA-B NFAT5 SEMA3A PPIA RPL12 TSC22D1 SLC38A2 IL1RAPL1 MACF1 RPL26 ARHGAP5 PDE10A RASSF8 RPL37A CAPRIN2 RPL36 RPS3 ERRFI1 SFTPA2 RPL28 SCD
TM4SF1 IMMP2L RPL8 UBE2E3 ITPR3 RPL36A STAT1 OAS3 EIF3A TPM3 JUN RUNX1 SLK PSD3 NFKBIA EEF1A1 SLC4A7 RPL37 EIF4H HNRNPU TMSB4X IFIT3 EFNA5 RPL3 RPS17
MYH9 OPTN RPS14 RPS27 ZFP36L1 RPL17-C18orf32 AHNAK2 H1-0 RSL1D1 RPL35 PTPRF MCL1 BCAR3 CSDE1 AHNAK DNAJC5 RAP2B RPS15A HSP90AB1 YEATS2 WWTR1 YWHAQ PYGB DYNC1H1 VCL
THSD4 PHF3 SEC24A AKAP12 NR2F1 PATJ SRGAP1 RPS25 CTNNA1 WARS1 RPS7 BNIP3L CD44 FNIP1 TFPI CSMD3 RPS27A ECE1 PMP22 IFI6 HLA-A YWHAG SERINC1 SMG1 IFIH1

Decreased expression (100):
MT2A, PTMA, HSP90AA1, FTL, VIM, ACTG1, TMSB10, PABPC1, RAB7A, MT1E, GAPDH, S100A6, POTEF, RPLP1, ANXA1, RPL35A, SEPTIN7, SMC4, TNFRSF10D, LOC112694756, S100A10, MT1X, MAP1LC3B, RBM25, PKM,
NUCKS1, SRGN, PRDX1, LDHA, HSP90B1, EMP1, ATP2B4, NCEH1, VDAC1, RTN4, ERO1A, GPRC5A, ASAP1, POLR2A, TSC22D2, ADGRG6, FBXO11, TNFRSF6B, DLG1, MIS18BP1, MBNL1, SEMA3C, FMNL2, LGALS1, BIRC6,
RPL5, RRM2, ERBIN, USP34, IGF2BP3, RPS4X, FOSL1, ANKRD28, TOP2A, KMT2E, EIF1, WDR45B, RPLP0, GCLM, YBX1, HNRNPA2B1, FUS, CCDC88A, IFITM1, RPL23, TUBB4B, DEK, BIRC3, SERPINE1, SLC25A5,
HSPA9, PNISR, TBL1XR1, RAB2A, PTPRJ, SPIDR, GNAS, MCTP1, PRKDC, ACTR2, RAI1, MARK3, PGK1, GNGT1, ZEB1, EIF4A1, DPYD, ANLN, DARS1, MAP4K4, IGF2BP2, SEC61G, CDC27, GCNT2, RABGEF1
